MGS1148 Murine Hsp22KO left ventricle 3d pressure overload v basal GSE24489
Mus musculus, Enrichr library SysMyo Muscle Gene Sets

Study: GSE24489
Set type: genes differentially expressed in disease samples or models against controls
Resource: http://sys-myo.rhcloud.com/

Down-regulated or lower (98):
- Ramp2 (receptor (calcitonin) activity modifying protein 2)
- Ptges2 (prostaglandin E synthase 2)
- Mlf2 (myeloid leukemia factor 2)
- Nrgn (neurogranin)
- Ubl7 (ubiquitin-like 7 (bone marrow stromal cell-derived))
- Rita1 (RBPJ interacting and tubulin associated 1)
- Fgf1 (fibroblast growth factor 1)
- Ppp1r37 (protein phosphatase 1, regulatory subunit 37)
- Gm15489 (predicted gene 15489)
- 1810021B22Rik (RIKEN cDNA 1810021B22 gene)
- Ppm1l (protein phosphatase 1 (formerly 2C)-like)
- Lamb2 (laminin, beta 2)
- Sf3a2 (splicing factor 3a, subunit 2)
- Egf (epidermal growth factor)
- Ptov1 (prostate tumor over expressed gene 1)
- Foxred1 (FAD-dependent oxidoreductase domain containing 1)
- Tinagl1 (tubulointerstitial nephritis antigen-like 1)
- Abca2 (ATP-binding cassette, sub-family A member 2)
- Hdac11 (histone deacetylase 11)
- Josd1 (Josephin domain containing 1)
- Map3k11 (mitogen-activated protein kinase kinase kinase 11)
- Aars2 (alanyl-tRNA synthetase 2, mitochondrial)
- D7Ertd443e (DNA segment, Chr 7, ERATO Doi 443, expressed)
- Rad23a (RAD23 homolog A, nucleotide excision repair protein)
- Slc25a22 (solute carrier family 25 (mitochondrial carrier, glutamate), member 22)
- Mdga1 (MAM domain containing glycosylphosphatidylinositol anchor 1)
- Cryba4 (crystallin, beta A4)
- GM15440
- Jph2 (junctophilin 2)
- Dcakd (dephospho-CoA kinase domain containing)
- Arhgap10 (Rho GTPase activating protein 10)
- Notch1 (notch 1)
- Sh2d3c (SH2 domain containing 3C)
- Ak1 (adenylate kinase 1)
- Tecr (trans-2,3-enoyl-CoA reductase)
- Gpt (glutamic pyruvic transaminase, soluble)
- Plekhm2 (pleckstrin homology and RUN domain containing M2)
- Miga2 (mitoguardin 2)
- Slc25a34 (solute carrier family 25, member 34)
- Trpm4 (transient receptor potential cation channel, subfamily M, member 4)
- Fem1a (fem 1 homolog a)
- Oxld1 (oxidoreductase like domain containing 1)
- Ulk1 (unc-51 like kinase 1)
- Rabl6 (RAB, member RAS oncogene family-like 6)
- Med25 (mediator complex subunit 25)
- Ushbp1 (USH1 protein network component harmonin binding protein 1)
- Abcb8 (ATP-binding cassette, sub-family B member 8)
- Hand2 (heart and neural crest derivatives expressed 2)
- Tmem38a (transmembrane protein 38A)
- Ctdnep1 (CTD nuclear envelope phosphatase 1)
- Stat5b (signal transducer and activator of transcription 5B)
- Tie1 (tyrosine kinase with immunoglobulin-like and EGF-like domains 1)
- Kcnk3 (potassium channel, subfamily K, member 3)
- Akap8l (A kinase anchor protein 8-like)
- Acads (acyl-Coenzyme A dehydrogenase, short chain)
- Vps52 (VPS52 GARP complex subunit)
- Hsf1 (heat shock factor 1)
- Chd7 (chromodomain helicase DNA binding protein 7)
- Dlst (dihydrolipoamide S-succinyltransferase)
- Nherf2 (NHERF family PDZ scaffold protein 2)
- Fzr1 (fizzy and cell division cycle 20 related 1)
- A530016L24Rik (RIKEN cDNA A530016L24 gene)
- Lzts2 (leucine zipper, putative tumor suppressor 2)
- Plin5 (perilipin 5)
- Gnpat (glyceronephosphate O-acyltransferase)
- Tle5 (TLE family member 5, transcriptional modulator)
- Anks1 (ankyrin repeat and SAM domain containing 1)
- Impa2 (inositol monophosphatase 2)
- Prrc2a (proline-rich coiled-coil 2A)
- Hs1bp3 (HCLS1 binding protein 3)
- Klc2 (kinesin light chain 2)
- Ipo13 (importin 13)
- Bzw2 (basic leucine zipper and W2 domains 2)
- Shank3 (SH3 and multiple ankyrin repeat domains 3)
- Dtx3 (deltex 3, E3 ubiquitin ligase)
- Oxa1l (oxidase assembly 1-like)
- Ttf1 (transcription termination factor, RNA polymerase I)
- Apba3 (amyloid beta precursor protein binding family A member 3)
- Acacb (acetyl-Coenzyme A carboxylase beta)
- Ctdsp1 (CTD small phosphatase 1)
- Sh3glb2 (SH3-domain GRB2-like endophilin B2)
- Pank1 (pantothenate kinase 1)
- Ltbp4 (latent transforming growth factor beta binding protein 4)
- Tmem259 (transmembrane protein 259)
- Zfp428 (zinc finger protein 428)
- Tob2 (transducer of ERBB2, 2)
- Pde4a (phosphodiesterase 4A, cAMP specific)
- Smim19 (small integral membrane protein 19)
- Ldb1 (LIM domain binding 1)
- Tmem14c (transmembrane protein 14C)
- Rorc (RAR-related orphan receptor gamma)
- Dmpk (dystrophia myotonica-protein kinase)
- Sec14l1 (SEC14-like lipid binding 1)
- Tmem82 (transmembrane protein 82)
- Scaf1 (SR-related CTD-associated factor 1)
- CYHR1
- Rapsn (receptor-associated protein of the synapse)
- Gna11 (guanine nucleotide binding protein, alpha 11)
